Organism: Homo sapiens
Source: Enrichr library LINCS L1000 Chem Pert
Set type: genes differentially expressed after treatment with a drug or compound
Resource: https://clue.io/

Up-regulated or higher (23):
- BCR (BCR activator of RhoGEF and GTPase)
- SMYD3 (SET and MYND domain containing 3)
- EIF1AX (eukaryotic translation initiation factor 1A X-linked)
- ZNF821 (zinc finger protein 821)
- ZNF83 (zinc finger protein 83)
- FLNA (filamin A)
- ACTL7A (actin like 7A)
- ASB4 (ankyrin repeat and SOCS box containing 4)
- CCHCR1 (coiled-coil alpha-helical rod protein 1)
- TRAM2 (translocation associated membrane protein 2)
- ADCY2 (adenylate cyclase 2)
- GUF1 (GTP binding elongation factor GUF1)
- FLT1 (fms related receptor tyrosine kinase 1)
- CDC14B (cell division cycle 14B)
- IL1R2 (interleukin 1 receptor type 2)
- ENPP1 (ectonucleotide pyrophosphatase/phosphodiesterase 1)
- CLDN7 (claudin 7)
- HLA-DRA (major histocompatibility complex, class II, DR alpha)
- IMPG1 (interphotoreceptor matrix proteoglycan 1)
- GRK6 (G protein-coupled receptor kinase 6)
- HNRNPH2 (heterogeneous nuclear ribonucleoprotein H2)
- FBXO9 (F-box protein 9)
- IFNGR1 (interferon gamma receptor 1)

Down-regulated or lower (42):
- ABL1 (ABL proto-oncogene 1, non-receptor tyrosine kinase)
- ADAM20 (ADAM metallopeptidase domain 20)
- ADGRG1 (adhesion G protein-coupled receptor G1)
- AKR1A1 (aldo-keto reductase family 1 member A1)
- ALOX5AP (arachidonate 5-lipoxygenase activating protein)
- ANKRD10 (ankyrin repeat domain 10)
- AOX1 (aldehyde oxidase 1)
- CACNA1I (calcium voltage-gated channel subunit alpha1 I)
- CD44 (CD44 molecule (IN blood group))
- CD7 (CD7 molecule)
- EHD3 (EH domain containing 3)
- EVL (Enah/Vasp-like)
- FASTKD5 (FASTK mitochondrial RNA regulator 5)
- FHL2 (four and a half LIM domains 2)
- FYN (FYN proto-oncogene, Src family tyrosine kinase)
- HSPH1 (heat shock protein family H (Hsp110) member 1)
- IDH2 (isocitrate dehydrogenase (NADP(+)) 2)
- IFT122 (intraflagellar transport 122)
- IFT74 (intraflagellar transport 74)
- IGFBP1 (insulin like growth factor binding protein 1)
- IGHM (immunoglobulin heavy constant mu)
- IL6ST (interleukin 6 cytokine family signal transducer)
- JAG2 (jagged canonical Notch ligand 2)
- KIAA0509
- LIPA (lipase A, lysosomal acid type)
- MEAK7 (MTOR associated protein MEAK7)
- MELK (maternal embryonic leucine zipper kinase)
- MPP3 (MAGUK p55 scaffold protein 3)
- MYO10 (myosin X)
- NFIL3 (nuclear factor, interleukin 3 regulated)
- NPY (neuropeptide Y)
- NRXN2 (neurexin 2)
- OXA1L (OXA1L mitochondrial inner membrane insertase)
- PDE4DIP (phosphodiesterase 4D interacting protein)
- PLK1 (polo like kinase 1)
- QKI (QKI, KH domain containing RNA binding)
- RELB (RELB proto-oncogene, NF-kB subunit)
- SESN1 (sestrin 1)
- TM4SF1 (transmembrane 4 L six family member 1)
- TRIB1 (tribbles pseudokinase 1)
- TRMT5 (tRNA methyltransferase 5)
- USP7 (ubiquitin specific peptidase 7)

Set: CPC009 MCF7 6H-BRD-K82580504-10.0
